Gene list: BRD-K89505656
Species: Homo sapiens
Database: Harmonizome dataset LINCS L1000 CMAP Chemical Perturbation Consensus Signatures
Set type: small molecule perturbation
Association: gene-small molecule associations by differential expression of gene following small molecule perturbation
Measurement: gene expression by L1000 assay

Increased expression (1):
GNAI1

Decreased expression (2):
RPS6 SLC35B1
